Organism: Mus musculus
Source: Enrichr library RNAseq Automatic GEO Signatures Mouse
Set type: genes differentially expressed between conditions of a GEO RNA-seq study

Up-regulated or higher (250):
2610008E11Rik AC149090.1 AC152063.15 Acsl3 Adam19 Adamts5 Adamts1 Adm Adora2b Afap1 Amotl2 Angptl2 Arid5b Aspn Atf4 Bcar1 Bhlhe40 Blcap Bmper Btg2 Cblb Ccdc80 Ccl2 Ccl7 Ccn1 Ccn2
Ccn4 Ccng2 Ccnl2 Cdc42ep3 Cdh11 Cdh3 Cdkn2b Cemip2 Cep170 Cercam Cers6 Cfap43 Chst12 Clcn6 Cldn12 Col11a1 Col12a1 Col1a1 Col1a2 Col3a1 Col4a5 Col5a1 Col5a2 Col6a1 Col8a1
Cpxm1 Creb3l2 Cry2 Csf1 Csnk1g1 Cxcl5 Cyp1b1 Cyp51 Dkk3 Dse Dusp6 Egfr Egr1 Emilin1 Ep300 Errfi1 F2r F3 Fam110b Fam53c Fbln2 Fibin Flrt2 Flrt3 Fos
Fosl2 Frmd6 Gadd45g Gcnt2 Rgs16 Glce Gm21769 Gpc4 Has2 Herpud1 Hif1a Hjurp Hmgcr Hmgcs1 Hspa1b Hspa5 Htr2a Ier2 Ier3 Igsf10 Il1r1 Il4ra Il6st Inhba Inka1
Irf2bpl Itga1 Itga11 Itga5 Junb Kank1 Kctd11 Kif26b Kirrel1 Klf6 Klf7 Lamb2 Lbh Ldlr Leng8 Lhfpl2 Lrrc15 Lrrc17 Lrrc32 Lrrc8c Ltbp2 Lurap1l Magee1 Mapk6 Mapk8ip3
Marchf7 Mat2a Mcam Mmachc Mmp11 Mgat1 Msmo1 Myadm Nab2 Ncam1 Nectin2 Nedd9 Nfatc4 Nfkbiz Nid1 Nktr Nufip2 Ogt Id3 Osmr P4ha2 Pcdh18 Pdgfc Pdgfra Pdgfrb
Peak1 Phldb2 Pla2g15 Plat Plekhf1 Plekhg2 Plekho2 Plk2 Plpp1 Plpp3 Ccn3 Pnisr Pogz Postn Ppp1r15a Ppp1r15b Ppp1r3b Prkcd Prrx1 Prss23 Ptgs2 Pum1 Pmp22 Rbm39 Rbm5
Rictor Rlf Rnd3 Zfp36 Rusc2 S1pr1 S1pr2 S1pr3 Sc5d Scd2 Sel1l Selenoi Serpine1 Sertad1 Sesn2 Setd5 Sgk1 Sgpl1 Sh3gl1 Slc12a4 Slc16a2 Slc16a3 Slc2a1 Slc30a7 Slc38a2
Slc39a13 Slc39a6 Slc44a2 Slit2 Snai2 Snhg11 Son Sorbs1 Spry1 Sqle Srsf5 Steap1 Steap2 Stx5a Suco Sulf1 Syvn1 Tgfb3 Tgfbr1 Tgfbr2 Tgfbr3 Thbd Thbs1 Thbs2 Tiam2
Timp3 Tmem168 Tmem200a Tmem39a Tmem41b Tnc Tnfrsf11b Tor1aip2 Tram2 Trib2 Trib3 Txnip Uba6 Vasn Vcam1 Vcan Vcl Wnt5a Wsb1 Xbp1 Zbtb38 Zfp281 Zfp354c Zfp9

Down-regulated or lower (250):
Ssrp1, Oaz1, Rplp0, Rps3, Akr1a1, Tufm, Anxa2, Psmd8, Bglap2, H2az1, Adsl, Eif3l, Psma7, Eef1a1, Prelid1, Pkp1, Npm1, Mrfap1, Eif1ax, Lsm4, Rpl9, Capns1, Rps16, Naca, Rpl29,
Dap, Atp5f1b, Atp5f1c, Polr2e, Ldha, Ftl1, Stip1, Esd, Crip2, Nrdc, Tagln2, Lmna, Sfxn1, Hdac1, Cyc1, Crabp1, Rpl6, Rpl15, Actb, Cct8, Gsto1, Rps8, Rpl4, Hnrnpa1, Rnh1,
Cct2, Rbm3, Msln, Txn2, Bglap, Avil, Dync1li2, Rps4x, Ruvbl2, Actr1b, Txndc17, Gart, Atp5f1d, Gcat, Eif3h, Acot7, Pum3, Pfn1, Uqcrc1, Ipo5, Psmd2, Rps23, Chchd2, Thop1, Ccnd1,
Rpl19, Rps9, Aldh3a1, Kars1, Serbp1, Myl12a, Cct5, Crabp2, Nqo1, Hsp90ab1, Cisd3, Tppp3, Tgm2, Psmc1, Glrx3, Rpl10-ps3, Psca, Map4, Mrpl28, Taldo1, Phgdh, Gm15500, Aldoa, Cdc37, Me1,
Ftl1-ps1, Cyb5r3, Rps5, Ccnd2, Gstp1, Anxa8, Aco2, Pold2, Psma3, Ebna1bp2, Rps11, Arhgef1, Eef1g, Hsp90aa1, Hmga1, Park7, Anxa5, Nutf2-ps1, Cfdp1, Slurp1, Rps12-ps3, Ranbp1, Atp5po, Cops6, Gnb2,
Mif, Eef1b2, Nme1, Trp53inp2, Phb1, Prdx1, Rpl31, Eno1, Cavin1, Ywhaz, Eef1d, Pkm, Krt14, Idh2, Fth1, Krt16, Eif3k, Bop1, Ano1, Niban2, Spink2, Gpx1, Rps6, Pa2g4, Napa,
Rpl8, Hspd1, Prmt1, Nme2, Fkbp1a, Stmn2, Impdh2, Mlf2, Rpl14, Rps7, Prdx2, S100a4, Prdx3, Ywhaq, Ush1c, Uba52, Pi16, Ly6g6c, Itgb4, Sod2, Idh3g, Trap1, Cfl1, Ppia, Ppa1,
Micu1, Kif5b, Rps2, Rps19, Slc25a5, Rps3a1, Cdk4, Rack1, Gpx4, Capzb, Ran, Hnrnpa2b1, Cct3, mt-Co1, Pomp, Arpc1b, Eprs1, Nhp2, Eif3i, Mybbp1a, Rpl7, Rpl7a, Me2, Rpsa, Nucleolin,
Cox4i1, Sae1, Capg, Ubb, Set, Eftud2, Eif5a, Rpl18a, Psmb3, Krt17, Vim, Mdh2, Phb2, Pabpc1, Gapdh, Vdac1, Dsp, Uba1, Krt8, Btf3, Tspo, Stmn1, Rps13, Eef2, Rpl27,
Ppp1ca, Rpl3, Cct7, Cox8a, Timm50, Isyna1, Becn1, Lap3, Nap1l1, Net1, Rpl13, Pebp1, Uchl1, Atp5f1a, Perp, Rps18, Prdx6, Banf1, Nccrp1, Akr1b1, Cltb, Ddx39a, Tpt1, Ckb, Slc25a3

Gene list: Cag Promoter Enriches Progressive GSE157672 1
Study: GSE157672
